# Staphylococcus aureus_human_monocyte-derived macrophages_GDS4931_microbe:62

Organism: Homo sapiens
Source: Enrichr library Microbe Perturbations from GEO
Set type: genes differentially expressed after infection
Resource: http://www.ncbi.nlm.nih.gov/geo/

Up-regulated or higher (352):
ACOD1 ACOT9 ACSL1 ACTN1 ADA ADAR ADGRE5 ADM ADPRS AIDA AIM2 ANKRD22 APOBEC3A APOL6 APOO AQP9 ARL8B ATF3 ATP13A3 B4GALT5 BASP1 BATF2 BAZ1A BCL2A1 BHLHE40
BIRC2 BIRC3 BLOC1S2 BTG1 C5AR1 CASP1 CASP7 CCL1 CCL18 CCL20 CCL22 CCL3 CCL4 CCL5 CCL8 CCNA1 CCR7 CCRL2 CD274 CD38 CD40 CD44 CD55 CD59 CD83
CDKN1A CFLAR CHIT1 CHMP5 CIRSR CKB CLIC1 CLIC4 CMPK2 COXFA4L3 CREG1 CSF2RB CSRNP1 CTSL CXCL10 CXCL2 CXCL3 CXCL8 CXCL9 CYB5R3 CYP27B1 CYSTM1 DDIT4 DDX60 DDX60L
DENND5A DNAJA1 DTX3L DUSP1 DUSP5 DYNLT1 EHD1 EIF1 EIF2AK2 ELF4 ELOVL7 EPSTI1 EREG FBXO6 FCGR1BP FCGR1CP FNIP2 G0S2 GARS1 GBP1 GBP2 GBP3 GBP4 GBP5 GCH1
GEM GK GK3 GLA GLRX GLUL GNA13 GPR137B GPR183 GREM1 GSTO1 GTF2B H2AC19 H3-3B HAPLN3 HBEGF HCAR3 HCK HERC5 HERPUD1 HIF1A HLA-E HSPA1A ICAM1 ID2
IDO1 IER2 IER3 IFI16 IFI35 IFI44 IFI44L IFIH1 IFIT1 IFIT2 IFIT3 IFIT5 IFITM1 IFITM2 IFITM3 IFNG IL10RA IL15 IL15RA IL1A IL1B IL1RN IL23A IL6 IL7R
INHBA IRF1 IRF7 IRF9 ISG15 ISG20 ITGB8 KARS1 KLF6 LACTB LAMP3 LAP3 LDHA LIF LILRA6 LITAF LMO2 LOC100505584 LOC285628 LOC731424 LSS LYN MAP2K3 MCL1 METRNL
MGAT1 MIR155HG MLKL MMP1 MMP19 MT1E MT1HL1 MT1X MT2A MTCH1 MX1 MX2 MYD88 MYH9 NAGK NAMPT NBN NCF1C NCOA7 NDRG1 NEURL3 NFKB1 NFKBIA NIBAN1 NINJ1
NIPAL4 NLRC5 NMI NPC1 NT5C3A OAS1 OAS2 OAS3 OASL OGFRL1 OLR1 OPTN P2RX4 PALM2AKAP2 PARP12 PARP14 PARP9 PDCD10 PDE4B PFKFB3 PHACTR4 PIM3 PLAUR PLEK PLSCR1
PNPT1 PNRC1 PPA1 PPIF PPP1R15A PPP1R15B PPP1R18 PSMA4 PSMA6 PSMB8 PSMB9 PSME2 PSTPIP2 PTGES PTGS2 PTX3 RAB10 RAB8B RALA RAP1B RAPGEF2 RASSF5 RBMS1 RCAN1 RCN1
RGL1 RIGI RILPL2 RIPK2 RNF149 RNF19B RRAGC RSAD2 RUNX3 S100A11 SAMD9 SAMD9L SAT1 SCG5 SCO2 SDS SELENOS SERPINB2 SHFL SIGLEC1 SIGLEC15 SLA SLAMF1 SLAMF7 SLC15A3
SLC16A10 SLC16A6 SLC25A28 SLC27A3 SLC2A14 SLC2A3 SLC2A6 SLC31A2 SLC43A3 SLC7A11 SLC7A5 SLCO4A1 SMIM3 SMS SNX10 SNX9 SOCS3 SOD2 SP110 SPHK1 SQOR SRGN STARD4 STAT1 STAT2
STAT3 STAT4 STAT5A STK26 STOM STX11 SUSD6 TAGAP TAP1 TDRD7 TFPI2 TFRC TLNRD1 TLR2 TMBIM1 TMEM140 TMEM51 TNF TNFAIP2 TNFAIP3 TNFAIP6 TNFRSF1B TNFSF10 TNFSF13B TNFSF15
TNIP1 TOP1 TOR1B TPM4 TRAF1 TRIM21 TRIM22 TRIM25 TRIP10 TTYH2 TUBA1A TUBB TUBB3 TUBB4B TUBB6 TXN TYMP UBE2L6 UGCG UPP1 USP18 WARS1 XAF1 ZC3H12A ZC3HAV1
ZFP36 ZNFX1

Down-regulated or lower (248):
CYP27A1, RPS5, GCLC, OXA1L, MRPS35, SET, TGFBI, ANP32A, IFNGR1, ADAMDEC1, CSF1R, RCC2, HEXB, ITM2B, EVI2B, PABPC3, RTN1, PPT1, PHB2, SLC38A6, PCBP1, MORF4L1, C1QBP, RPL13A, COX6C,
TREM2, RPL19, RPL18AP3, RPL27, MFSD1, RPS13, SELENOF, MPEG1, DHRS9, FCN1, ZYX, FABP5, ATP5MK, HLA-DMB, RPL36A, SPARC, UBE2E3, RPL10A, RPL5, CHST15, AP3S1, ATP5PF, CORO1C, ZDHHC7, LAPTM4A,
SPRY2, UQCR10, EGR2, SLC38A2, LDHB, ACADM, HDHD5, RGCC, COTL1, QARS, UQCR11, RPS3A, CYFIP1, ARL6IP5, JTB, RPL30, DCSTAMP, RPS2, RPL34, RPS14P3, NDUFA1, ARPC3, CTSB, RPS3, VAMP8,
RPS4Y1, RPL32, EEF1A1, ADO, GPNMB, PPP1CC, MGLL, SLAMF8, SUMO2, EEF1B2, MT-ND3, CYP1B1, GPAT3, TMEM14C, TOMM6, RACK1, NDUFB5, NDUFA12, LTA4H, MITF, APEX1, CD164, CSTA, UBA2, ATP5MC3,
ATP6AP2, DNMT1, HLA-DRB3, TMA7, RPL6, YWHAG, SH3BGRL, CXXC5, CYB561A3, RPL41, TYROBP, SHTN1, LOC728825, GASK1B, NCF2, RNASE6, ALDH9A1, NCOA4, S100A8, MIR1244-3, C16orf54, KIAA0930, HLA-DRA, HLA-DQA1, PTMAP5,
KDM2B, HMGN1, DDB1, S100A4, SLC25A5, KCNJ5-AS1, CD14, NARS1, NDUFS3, RPL4, SRP9, DCAF6, ARHGDIB, PFN1, RPS26, SLC29A3, RPL17, NACA, ANXA2P2, GPX1, SDCBP, CALM2, SLC25A6, COXFA4, LYZ,
LOC100133583, RPS29, TMEM138, GABARAP, RFLNB, CA2, PTDSS1, CRYBG1, ISCU, ALDH2, HLA-DMA, LAPTM5, SGK1, PTMA, ODC1, EVI2A, RPL11, HMGN3, PAPSS1, COMMD8, FGL2, TOP2B, SLC20A1, CDIPT, COX7C,
TOMM7, KCTD12, PDGFC, ATP5MG, RPS8, RPS6, ACP5, PDHB, VOPP1, TRMT5, LOC100509635, IFNGR2, SLC26A11, PTGES3, LGALS2, MRPL15, MYO1F, MMADHC, RPS4X, CEBPA, DPYSL2, LPL, RPLP0P6, VSIG4, LY96,
RPL39, ABCE1, GJB2, TMEM14B, CTSS, HCLS1, RPL29, HSPA8, STARD7, ERH, HSPB1, GTF3A, RPL9, EIF2A, HNRNPA1, NCEH1, HLA-DRB1, FN1, NME1, HSP90AB1, WDR82, MRPL3, LASP1, RPS18, RTRAF,
HLA-DPA1, RASSF2, RPS7, DDX5, CIAO2A, HMGN2, PLIN2, STIP1, EIF3E, GTF2IP1, H2AZ1, AIF1, RPLP0, FAU, TIGAR, RPSA, TMEM176B, ATRAID, ITGB2, PARK7, ANP32B, NIPSNAP2, SCP2

Study: GDS4931
